CPC006 U937 6H-BRD-K17140735-11.1
Homo sapiens, Enrichr library LINCS L1000 Chem Pert

Set type: genes differentially expressed after treatment with a drug or compound
Resource: https://clue.io/

Up-regulated or higher (118):
- KIF22 (kinesin family member 22)
- MEAK7 (MTOR associated protein MEAK7)
- MPP3 (MAGUK p55 scaffold protein 3)
- CHD5 (chromodomain helicase DNA binding protein 5)
- NRP2 (neuropilin 2)
- ABR (ABR activator of RhoGEF and GTPase)
- CEP76 (centrosomal protein 76)
- TCP10L (t-complex 10 like)
- CAPN10 (calpain 10)
- MPZL1 (myelin protein zero like 1)
- NUDT9 (nudix hydrolase 9)
- CSK (C-terminal Src kinase)
- IDUA (alpha-L-iduronidase)
- NRXN2 (neurexin 2)
- PPP2R5D (protein phosphatase 2 regulatory subunit B'delta)
- USP7 (ubiquitin specific peptidase 7)
- PPIA (peptidylprolyl isomerase A)
- PPFIBP2 (PPFIB scaffold protein 2)
- DAPK1 (death associated protein kinase 1)
- PKP3 (plakophilin 3)
- EXOSC4 (exosome component 4)
- PTPN13 (protein tyrosine phosphatase non-receptor type 13)
- IL27RA (interleukin 27 receptor subunit alpha)
- AP2S1 (adaptor related protein complex 2 subunit sigma 1)
- USP15 (ubiquitin specific peptidase 15)
- PLEKHH3 (pleckstrin homology, MyTH4 and FERM domain containing H3)
- CEBPZ (CCAAT enhancer binding protein zeta)
- INTS9 (integrator complex subunit 9)
- PPP2R3B (protein phosphatase 2 regulatory subunit B''beta)
- PPP2R5A (protein phosphatase 2 regulatory subunit B'alpha)
- MLEC (malectin)
- IGF2R (insulin like growth factor 2 receptor)
- SMYD3 (SET and MYND domain containing 3)
- LHCGR (luteinizing hormone/choriogonadotropin receptor)
- RGS9 (regulator of G protein signaling 9)
- GCLC (glutamate-cysteine ligase catalytic subunit)
- NR0B2 (nuclear receptor subfamily 0 group B member 2)
- JAG2 (jagged canonical Notch ligand 2)
- COPS8 (COP9 signalosome subunit 8)
- LOC145678
- JPT2 (Jupiter microtubule associated homolog 2)
- LGALS8 (galectin 8)
- MVB12B (multivesicular body subunit 12B)
- OTUB1 (OTU deubiquitinase, ubiquitin aldehyde binding 1)
- CMAS (cytidine monophosphate N-acetylneuraminic acid synthetase)
- TAF4 (TATA-box binding protein associated factor 4)
- ALDH1L1 (aldehyde dehydrogenase 1 family member L1)
- KCNJ1 (potassium inwardly rectifying channel subfamily J member 1)
- KLHL27 (kelch like family member 27)
- IGHM (immunoglobulin heavy constant mu)
- MAPK1IP1L (mitogen-activated protein kinase 1 interacting protein 1 like)
- ANKRA2 (ankyrin repeat family A member 2)
- ZNF492 (zinc finger protein 492)
- ADCYAP1 (adenylate cyclase activating polypeptide 1)
- ART1 (ADP-ribosyltransferase 1)
- ANKRD12 (ankyrin repeat domain 12)
- UMPS (uridine monophosphate synthetase)
- ITGB1BP1 (integrin subunit beta 1 binding protein 1)
- CACNA1G (calcium voltage-gated channel subunit alpha1 G)
- ABI2 (abl interactor 2)
- PRPF18 (pre-mRNA processing factor 18)
- SPACA9 (sperm acrosome associated 9)
- DLGAP4 (DLG associated protein 4)
- SNX7 (sorting nexin 7)
- DNMT1 (DNA methyltransferase 1)
- ABHD6 (abhydrolase domain containing 6, acylglycerol lipase)
- ITM2B (integral membrane protein 2B)
- KDM4B (lysine demethylase 4B)
- NR3C1 (nuclear receptor subfamily 3 group C member 1)
- ZNF768 (zinc finger protein 768)
- CRELD2 (CRELD disulfide isomerase 2)
- WFDC8 (WAP four-disulfide core domain 8)
- FBXL12 (F-box and leucine rich repeat protein 12)
- TRIM13 (tripartite motif containing 13)
- DSG2 (desmoglein 2)
- TGM4 (transglutaminase 4)
- UCP3 (uncoupling protein 3)
- AURKA (aurora kinase A)
- PRPF4 (pre-mRNA splicing tri-snRNP complex factor PRPF4)
- COPS7B (COP9 signalosome subunit 7B)
- PHKA1 (phosphorylase kinase regulatory subunit alpha 1)
- HSPG2 (heparan sulfate proteoglycan 2)
- SIGLEC8 (sialic acid binding Ig like lectin 8)
- NPHP4 (nephrocystin 4)
- IPPK (inositol-pentakisphosphate 2-kinase)
- KCND3 (potassium voltage-gated channel subfamily D member 3)
- RELB (RELB proto-oncogene, NF-kB subunit)
- WSB1 (WD repeat and SOCS box containing 1)
- IGFALS (insulin like growth factor binding protein acid labile subunit)
- IFT122 (intraflagellar transport 122)
- HSPA1L (heat shock protein family A (Hsp70) member 1 like)
- CCDC6 (coiled-coil domain containing 6)
- KRT4 (keratin 4)
- PLCE1 (phospholipase C epsilon 1)
- CDV3 (CDV3 homolog)
- MACIR (macrophage immunometabolism regulator)
- TANC2 (tetratricopeptide repeat, ankyrin repeat and coiled-coil containing 2)
- PPP1CA (protein phosphatase 1 catalytic subunit alpha)
- TBC1D1 (TBC1 domain family member 1)
- ASCC3 (activating signal cointegrator 1 complex subunit 3)
- NR0B1 (nuclear receptor subfamily 0 group B member 1)
- CTH (cystathionine gamma-lyase)
- HTR5A (5-hydroxytryptamine receptor 5A)
- TRIB3 (tribbles pseudokinase 3)
- ARHGAP12 (Rho GTPase activating protein 12)
- ZNF451 (zinc finger protein 451)
- LAMB4 (laminin subunit beta 4)
- SYK (spleen associated tyrosine kinase)
- SFRP1 (secreted frizzled related protein 1)
- ZNF430 (zinc finger protein 430)
- GTF2H2B (general transcription factor IIH subunit 2B (pseudogene))
- NABP1 (nucleic acid binding protein 1)
- ABCD3 (ATP binding cassette subfamily D member 3)
- FOXM1 (forkhead box M1)
- ADH5 (alcohol dehydrogenase 5 (class III), chi polypeptide)
- TM4SF1 (transmembrane 4 L six family member 1)
- AQP1 (aquaporin 1 (Colton blood group))
- CRBN (cereblon)

Down-regulated or lower (123):
ABHD2, ABLIM1, ACTB, ACTN4, ADAM12, ADAM3A, ADCY2, ADI1, AKR1C1, ANKRD36BP2, APEH, APOC2, ARF1, ARL6IP4, ARNT, ASAP3, ASMT, ASPH, ATP7A, ATXN7L1, BAD, BCAT1, BCAT2, BID, BMAL2,
C9, CABIN1, CAMK2A, CAPN2, CCND2, CCPG1, CD27, CD7, CDC42, CDH6, CNNM1, CNNM3, COBLL1, COL6A1, COL8A1, CPE, CRYZL1, CSRNP2, CTNNA1, CXCR3, DEDD, DEPDC5, DGKA, DHDDS, DHRS2,
DICER1, DOK1, DOK2, DPP6, DST, EIF4A1, ELOVL1, ERP44, ESRP2, ESRRA, EXOC3, FAHD2A, FAM120C, FAM13A, FBN1, FGA, FKBP8, FN1, FPR1, GABRE, GABRR2, GALR3, GART, GATA3, GCNT3,
GM2A, GNG11, GP2, GPRC5B, GUK1, HADHB, HCG4B, HDAC6, HDGFL3, HGF, HGFAC, HLA-DPA1, HMG20B, ICMT, KCNF1, LINC00652, MRPL19, NPC1, NRAS, NRF1, NRG1, PGRMC1, PIP4K2B, PLK1, PPP1R17,
PPP2R3C, PRKACA, PRKCD, PTGS1, PVRIG, QTGAL, QTMAN, RAI14, RIGI, RXYLT1, SEC61A2, SMNDC1, SNTB2, STAP2, STX4, TFDP1, TMEM242, TNFRSF4, TNIP1, TRIB1, TSR3, XBP1, ZMYM2
